Organism: Homo sapiens
Source: Enrichr library LINCS L1000 Chem Pert
Set type: genes differentially expressed after treatment with a drug or compound
Resource: https://clue.io/

Up-regulated or higher (83):
- ARHGAP35 (Rho GTPase activating protein 35)
- ADCY2 (adenylate cyclase 2)
- CD7 (CD7 molecule)
- ASRGL1 (asparaginase and isoaspartyl peptidase 1)
- AP2S1 (adaptor related protein complex 2 subunit sigma 1)
- HSD17B11 (hydroxysteroid 17-beta dehydrogenase 11)
- PLCE1 (phospholipase C epsilon 1)
- LSM14A (LSM14A mRNA processing body assembly factor)
- SLC27A3 (solute carrier family 27 member 3)
- POLR1HASP (POLR1H antisense, pseudogene)
- MNAT1 (MNAT1 component of CDK activating kinase)
- ZZEF1 (zinc finger ZZ-type and EF-hand domain containing 1)
- ZSCAN12 (zinc finger and SCAN domain containing 12)
- AGRN (agrin)
- SNCA (synuclein alpha)
- ZNHIT2 (zinc finger HIT-type containing 2)
- DYNC2LI1 (dynein cytoplasmic 2 light intermediate chain 1)
- CBLL1 (Cbl proto-oncogene like 1)
- C2CD5 (C2 calcium dependent domain containing 5)
- ZYX (zyxin)
- ENDOU (endonuclease, poly(U) specific)
- THAP11 (THAP domain containing 11)
- GFAP (glial fibrillary acidic protein)
- SCARB1 (scavenger receptor class B member 1)
- MARS1 (methionyl-tRNA synthetase 1)
- ITGB1BP1 (integrin subunit beta 1 binding protein 1)
- ASS1 (argininosuccinate synthase 1)
- ZNHIT6 (zinc finger HIT-type containing 6)
- ZNF839 (zinc finger protein 839)
- WASHC3 (WASH complex subunit 3)
- DCAF10 (DDB1 and CUL4 associated factor 10)
- ZNHIT3 (zinc finger HIT-type containing 3)
- SOX11 (SRY-box transcription factor 11)
- ZNF93 (zinc finger protein 93)
- MAIP1 (matrix AAA peptidase interacting protein 1)
- BTF3P11 (basic transcription factor 3 pseudogene 11)
- EPOR (erythropoietin receptor)
- AMACR (alpha-methylacyl-CoA racemase)
- ZNF787 (zinc finger protein 787)
- COL8A2 (collagen type VIII alpha 2 chain)
- ADH5 (alcohol dehydrogenase 5 (class III), chi polypeptide)
- CEP76 (centrosomal protein 76)
- CDHR1 (cadherin related family member 1)
- EFCAB11 (EF-hand calcium binding domain 11)
- ZSCAN16 (zinc finger and SCAN domain containing 16)
- CD40 (CD40 molecule)
- UBE2C (ubiquitin conjugating enzyme E2 C)
- RPL18 (ribosomal protein L18)
- RECK (reversion inducing cysteine rich protein with kazal motifs)
- PGGHG (protein-glucosylgalactosylhydroxylysine glucosidase)
- ADD3 (adducin 3)
- JUN (Jun proto-oncogene, AP-1 transcription factor subunit)
- ZNHIT1 (zinc finger HIT-type containing 1)
- EYA2 (EYA transcriptional coactivator and phosphatase 2)
- ATP2B1 (ATPase plasma membrane Ca2+ transporting 1)
- ZP2 (zona pellucida glycoprotein 2)
- GRID2 (glutamate ionotropic receptor delta type subunit 2)
- CASKIN2 (CASK interacting protein 2)
- FBXO9 (F-box protein 9)
- ZNRF4 (zinc and ring finger 4)
- ADRA2A (adrenoceptor alpha 2A)
- AKT1 (AKT serine/threonine kinase 1)
- PPARG (peroxisome proliferator activated receptor gamma)
- ZNF79 (zinc finger protein 79)
- ZNF783 (zinc finger protein 783)
- ERLIN1 (ER lipid raft associated 1)
- BMP3 (bone morphogenetic protein 3)
- ITGB6 (integrin subunit beta 6)
- HLA-DRA (major histocompatibility complex, class II, DR alpha)
- CRY2 (cryptochrome circadian regulator 2)
- PTK2B (protein tyrosine kinase 2 beta)
- CDH3 (cadherin 3)
- ITGB5 (integrin subunit beta 5)
- DHX9 (DExH-box helicase 9)
- CYP2W1 (cytochrome P450 family 2 subfamily W member 1)
- QKI (QKI, KH domain containing RNA binding)
- ZNF84 (zinc finger protein 84)
- CAPG (capping actin protein, gelsolin like)
- DRD2 (dopamine receptor D2)
- BAHCC1 (BAH domain and coiled-coil containing 1)
- ZPBP (zona pellucida binding protein)
- ZRSR2 (zinc finger CCCH-type, RNA binding motif and serine/arginine rich 2)
- PPP1R14B (protein phosphatase 1 regulatory inhibitor subunit 14B)

Down-regulated or lower (29):
- ABHD2 (abhydrolase domain containing 2, acylglycerol lipase)
- ACTB (actin beta)
- ADRA1A (adrenoceptor alpha 1A)
- APOOL (apolipoprotein O like)
- ARHGDIA (Rho GDP dissociation inhibitor alpha)
- ASIC2 (acid sensing ion channel subunit 2)
- BBS4 (Bardet-Biedl syndrome 4)
- BDH2 (3-hydroxybutyrate dehydrogenase 2)
- BSPRY (B-box and SPRY domain containing)
- CBLB (Cbl proto-oncogene B)
- CENPC (centromere protein C)
- CYP27A1 (cytochrome P450 family 27 subfamily A member 1)
- DNAH3 (dynein axonemal heavy chain 3)
- EML3 (EMAP like 3)
- FKBP1A (FKBP prolyl isomerase 1A)
- GCAT (glycine C-acetyltransferase)
- GFI1B (growth factor independent 1B transcriptional repressor)
- GPLD1 (glycosylphosphatidylinositol specific phospholipase D1)
- GUCY1B1 (guanylate cyclase 1 soluble subunit beta 1)
- HADHA (hydroxyacyl-CoA dehydrogenase trifunctional multienzyme complex subunit alpha)
- HFE (homeostatic iron regulator)
- HSPH1 (heat shock protein family H (Hsp110) member 1)
- LYRM1 (LYR motif containing 1)
- MBNL1 (muscleblind like splicing regulator 1)
- TPI1 (triosephosphate isomerase 1)
- TSPAN3 (tetraspanin 3)
- ZNF83 (zinc finger protein 83)
- ZNF862 (zinc finger protein 862)
- ZNF91 (zinc finger protein 91)

Gene list: CPC005 A375 6H-indirubin-3-oxime-10.0
